Almonertinib (mesylate)_HEC-1-A
Homo sapiens, Harmonizome dataset Tahoe Therapeutics Tahoe 100M Perturbation Atlas

Almonertinib (mesylate) perturbation in HEC-1-A cell line (Tahoe Therapeutics)

Set type: drug perturbation
Association: gene-drug perturbation associations by differential expression of gene following drug perturbation
Measurement: gene expression by RNA-seq

Increased expression (100):
HNRNPA2B1, ANKRD10, MYH9, SMAD3, APP, PABPC1, HMGA1, ZNF292, PTK2, RPL23, AFDN, RPL13A, TPT1, EEF1A1, ITPR3, RPS8, NCKAP1, EEF1G, CTNNB1, LRRFIP2, NRIP1, PUM1, MPRIP, ACTN4, HNRNPA1,
RPL5, TXNRD1, LAMB3, TNIP1, HNRNPH1, RPL9, FLNA, TNFRSF10B, TRIM2, DDX3X, MT2A, UBE2E2, ANKRD28, TBL1XR1, TNFAIP2, EEF2, KDM6A, ARHGAP26, USP9X, ANKRD11, ELF3, CNBP, ICAM1, TRA2B, SFPQ,
WAC, RPL37A, PACSIN2, POTEF, CSDE1, CAMTA1, ZC3HAV1, TNRC6A, VASP, TMSB10, UPP1, UBE3A, PLEC, RPS19, TPM3, RPLP2, RPS12, CCNL1, ZFAND3, RPL26, FOSL1, FAM168B, WDR43, PCBP2, PFN1,
HNRNPK, ACTR3, MKI67, DHX9, RPL35A, RPS3, PPP1R15A, CELF1, MACF1, LMNA, IGF2BP2, KLF6, RPL3, PARD3, FUBP1, S100A9, RAD23B, IRF1, RPS13, SOD2, KRT7, YTHDC1, TM9SF3, ATXN7, DNM2

Decreased expression (100):
HSP90B1, HSPA5, ALCAM, AHNAK, CCND1, CANX, FTL, PRELID2, RAD51B, IMMP2L, TTC3, HSP90AA1, HMGA2, FHIT, ASPH, GBE1, BRIP1, CREB5, INTS6, PDIA3, DLC1, ITGB1, TEAD1, ERRFI1, BPTF,
PKM, LMAN1, VCL, GAPDH, ITGA3, SNX14, NDRG1, UACA, RHEX, NFAT5, AKAP12, ECT2, TPM4, TBC1D5, ZSWIM6, WWOX, SIPA1L3, CHST15, CCDC138, HSPD1, PHLDB2, EIF4G3, MYOF, INSIG2, IARS1,
ZNF638, BICD1, MBNL1, RBMS3, ARHGAP29, LRCH3, PHF3, VDAC1, DDX17, BZW1, GOLGB1, AGAP1, GNAS, IQGAP1, MYO1E, PAIP2, LOC112694756, BBX, FNBP1L, ITGA6, PTGES3, SUMF1, AEBP2, MAP3K13, PDIA4,
YWHAZ, DIAPH2, RFC3, BICC1, ZCCHC7, PTPRK, CFAP20DC, FAM13B, COPB2, H1-0, LIMCH1, RAD50, BBS9, DHFR, PCSK5, TAOK1, VCAN, PICALM, ARFGEF3, COPB1, CD44, RTN3, P4HA1, HLCS, FNIP1
